AHR KO MOUSE GSE48130 CREEDSID GENE 1464
Mus musculus, Enrichr library TF Perturbations Followed by Expression

Study: GSE48130
Set type: genes differentially expressed after knockdown, knockout, mutation or overexpression of the named gene
Resource: http://www.ncbi.nlm.nih.gov/geo/

Up-regulated or higher (129):
Actg1, Adgre5, Alas1, Alas2, Aldh1a1, Aldoa, Anp32b, Apoc1, Apoe, Arhgdia, Atp5f1e, Bcl3, Bpgm, Card11, Ccl17, Ccl5, Ccnd2, Ccndbp1, Ccr7, Cd24a, Cd52, Cd63, Cd74, Cd83, Ch25h,
Clec1b, Clec7a, Cotl1, Cox17, Cox4i1, Cox5b, Cst3, Ctsz, Dhrs7, Efhd2, Ehd1, Elob, F10, F7, Fabp1, Fabp4, Fam220a, Fau, Fcer1g, Gadd45g, Gdf15, Gpx1, Grb2, Grn, Gstm1,
Gstm3, H1f2, H3c4, H3f3b, Hck, Hcls1, Hmox1, Hp, Hsp90ab1, Hvcn1, Id2, Ifi30, Isca1, Isg20, Klf10, Lamp1, Lgals3, Lgmn, Litaf, Marco, MT2A, Mtx1, Napsa, Nfkbia, Nrros,
Oaz1, Pigt, Pip4k2c, Plek, Polr2k, Ppp1cb, Prdx1, Prdx2, Prxl2a, Psmb6, Ptpn1, Ptprz1, Ralgds, Reg3g, Relb, Rgcc, Rhoc, Rilpl2, Rpl18a, Rpl7a, Rps29, Rps5, Rsad2, S100a11, S100a9,
Scgb1a1, Sec61g, Septin9, Sftpc, Spp1, Sh3bgrl3, Slc25a37, Slc25a39, Slc4a1, Smdt1, Snca, Socs3, Sqstm1, Ssrp1, Tgm2, Tmbim6, Tnfaip2, Tnfrsf12a, Lcp1, Tpm3, Traf1, Tuba1b, Tuba1c, Txnrd1, Ubb,
Ubc, Ube2o, Ube2s, Zmynd15

Down-regulated or lower (413):
Abcg1, Acaa2, Aco2, Acot1, Acot13, Acss1, Actg2, Actr10, Actr2, Adgre1, Adh5, Adipor2, Agap1, Akt1, Aldh3b1, Alox5, Alox5ap, Amz1, Anapc5, Angptl4, Anxa1, Anxa2, Aplp2, Por, Arhgap25,
Arhgdib, Arl6ip5, Arpc1b, Arpc2, Atp13a2, Atp1a1, Atp5f1a, Atp5f1b, Atp5f1c, Atp5mc3, Atp5pd, Atp5pf, Atp5po, Atp6ap2, Atp6v1d, Atxn2l, B2m, Bpifa1, Brd2, C12ORF57, Calm1, Calm2, Casp1, Casp2, Cct5,
Cd164, Cd300lf, Cd302, Cd44, Cd9, Cdc37, Cdc42ep3, Cdk2ap2, Cdk9, Cdt1, Cebpa, Cebpd, Cfb, Cfp, Chchd2, Chmp4b, Ciao2a, Cidec, Cisd1, Clasrp, Clic1, Clta, Cnppd1, Commd7, Coro1a,
Cox5a, Cox6a1, Cox6c, Cox7a2, Cox7a2l, Cox8a, Coxfa4, Crlf2, Cs, Csf2ra, Ctsc, Ctsd, Ctsh, Ctsl, Ctss, Cwc15, Cyb561a3, Cybb, Dazap2, Dbi, Dctn3, Ddi2, Ddx25, Ddx5, Dgat2,
Dhrs7b, Dhx9, Dusp1, Dusp6, Dusp7, Ebp, Eci2, Eef1a1, Eef1b2, Eif1, Eif3f, Eif3h, Eif3l, Eif4h, Emc7, Emilin2, Erh, Erp29, Ezr, F11r, Fam168b, Fam89a, Flna, Flvcr2, Fn1,
Fpr1, Fuca1, Fxyd5, Gal, Glud1, Gmpr, Gng5, Gns, Golm1, Gsn, Gusb, Gyg1, H2az1, H3f3a, Hacd3, Hbp1, Herpud1, Hexa, Hint1, Hmgcl, Hmgn2, Hnrnpk, Hprt1, Hps4, Hsd17b4,
Hsd3b7, Hsp90b1, Hspa14, Hspa8, Idh3g, Ifngr1, Ik, Il18, Il5, Inpp5d, Iqgap1, Itgax, Itgb5, Itm2b, Kazald1, Klf4, Klf6, Klhdc4, Krt19, Krtap4-6, Lamp2, Lamtor3, Laptm4a, Laptm5, Lars2,
Ldlr, Lgals1, LILRB1, Lima1, Lmna, Lmo4, Lpin1, Lpl, Lrp12, Lrrc58, Lrrfip1, Lsm10, Lsr, Ltbr, Lypla2, Malat1, Man2a1, Man2b1, Map1lc3b, Mapk14, Mcl1, Mdh2, Mertk, Mgrn1, Mical1,
Mknk2, Morf4l1, Mpc1, Mpeg1, Mrc1, Mrfap1, Mrpl33, Mrpl43, Msln, Msrb1, mt-Co2, Psap, Mtdh, Mtmr6, Myl12b, Myl6, Myo1g, Myof, Naaa, Naca, Nceh1, Ncf2, Nckap1l, Ndufa1, Ndufa13,
Ndufa8, Ndufb11, Ndufb9, Ndufv1, Neat1, Nelfb, Nme2, Olr1, P4hb, Pbxip1, Pcbp1, Pdcd6, Pdia3, Pdlim1, Pepd, Perp, Pex11a, Pfkfb4, Phf10, Phgdh, Pi4k2a, Pigq, Pigs, Pik3r6, Pisd,
Pitpnm1, Pkig, Plcg2, Plet1, Plin2, Pnpla2, Polr2g, Pomp, Pon3, Pparg, Ppp1ca, Ppp1r14b, Prkar2b, Psen2, Psma1, Psmb10, Tep1, Ptms, Ptprc, Ptpre, Pura, Pygl, Pygo2, Rab19, Rab32,
Rab35, Rab5c, Rack1, Rbm3, Rer1, Rgl2, Rgs2, Rheb, Ric8b, Rnf130, Rnf149, Rnpepl1, Rpl10, Rpl10a, Rpl11, Rpl12, Rpl17, Rpl22l1, Rpl23, Rpl23a, Rpl26, Rpl27, Rpl28, Rpl3, Rpl30,
Rpl32, Rpl34, Rpl35, Rpl35a, Rpl36, Rpl36a, Rpl37a, Rpl38, Rpl39, Rpl41, Rpl5, Rpl6, Rpl7, Rpl8, Rpl9, Rplp0, Rplp1, Rplp2, Rpn2, Rpp21, Rps11, Rps12, Rps13, Rps14, Rps16,
Rps18, Rps20, Rps21, Rps23, Rps24, Rps27, Rps27a, Rps28, Rps4x, Rps6, Rps7, Rps9, Rsrp1, S100a10, Saraf, Sat1, Scap, Scgb3a1, Sdf2, Sdhb, Sec61b, Selenof, Selenop, Sem1, Serinc1,
Serinc3, Sfxn3, Sgk1, Sharpin, Shisa5, SIGLEC5, Sin3b, Sir2l1, Sirt3, Sirt7, Slamf9, Slc15a4, Slc25a11, Slc25a5, Slc6a6, Slco2b1, Smpdl3a, Snx1, Snx20, Sri, Srp14, Sulf2, Sumo1, Taldo1, Tax1bp3,
Tbc1d10b, Tbc1d13, Tcf25, Tgfbi, Thap11, Timm10b, Timp2, Tlr2, Tmcc3, Tmed10, Tmed9, Tmem109, Tmem14c, Tmem208, Tmem229b, Tmem50a, Tmsb4x, Tnfaip8l2, Tnfrsf1a, Tpt1, Trim47, Trim55, Trpv2, Tsc22d3, Twf2,
Txndc17, Tyrobp, Ubash3b, Unc50, Uqcr11, Uqcrb, Uqcrfs1, Uqcrh, Vapb, Vim, Wdr1, Wfdc2, Ywhah
